Organism: Homo sapiens
Source: Enrichr library LINCS L1000 Chem Pert
Set type: genes differentially expressed after treatment with a drug or compound
Resource: https://clue.io/

Up-regulated or higher (65):
ABCB6, ACOX1, ALAS1, APBB2, APOOL, ARG2, ASB4, ATP6AP2, ATXN2L, BAX, BCL6, BEST2, BHMT2, BIN3, C9ORF38, CACNA1D, CALCRL, CCKBR, CCNA1, CCNA2, CCND2, CLDN18, COL1A1, CRH, CYP2R1,
CYP39A1, DHRS12, EGFR, ELK1, EPHB2, FAM135A, FAS, GHR, GNAI3, GNB5, GOLGA1, HAB1, HCG4B, HNRNPL, HTR5A, INPP5D, KCNK10, KIAA0753, LHFPL6, LMX1B, MAP3K4, NFKB2, NOTCH1, NUSAP1, ODR4,
P4HA2, PAGR1, PIK3R3, PPBP, PPP3CB, RAB11FIP2, RAB3GAP2, RMC1, RSU1, SLC35B1, STK10, TCP10L3, TCP11L1, VAMP2, VCAM1

Down-regulated or lower (152):
ELF4, ARHGAP33, KCND3, LINC00574, PLS1, CCDC144A, TMCO1, JMJD6, ATP2B3, ABL2, HAX1, BCR, CTAG2, EXOSC2, FOXF1, CCNB1, SMNDC1, EAF2, EML3, CACNB1, EMX1, ALX3, AIMP2, ATP6V1D, ATF4,
FOXD2, ABCC6, COL4A6, BMP6, SLC25A46, B3GALT1, RNF34, DNAI2, JPT2, NRIP3, CLN3, ASCL1, AXIN1, CABIN1, JADE2, EP300, ADGRE3, OGT, CROCCP3, TBC1D1, AASDHPPT, IL13RA1, ZDHHC6, ALDOA, AASS,
FUBP1, CALM1, RAB21, SH3BP5, HBB, CAD, BCLAF1, BMP5, ITCH, OR7A5, ELK4, UBE2L6, ACVR1, GAPDH, ACTN4, PIGB, ADAMTS9, CHL1, USP14, CHD3, HLA-DMA, MTCL1, FAM163A, AMACR, RAC2,
UBE3B, DMAC2L, AMIGO2, GABRR2, DNAJC4, BICD2, INVS, MYL9, CLEC1B, CSNK1G1, CYP4A11, TSPAN3, DAXX, DBP, CYLD, EYA2, CCL5, DSP, SLF2, APAF1, ADGRE5, TPD52L2, DENR, FKBP14, CAND2,
BET1, BLCAP, PLCE1, BHLHE40, PSMC6, DIRAS3, HUWE1, ATXN3, PLEKHH3, FBXO11, PMAIP1, LINC01565, TCERG1, ARHGAP25, B3GNT3, CEP76, BSPRY, ANXA2P2, FDFT1, ZXDC, DHRS2, COL10A1, CD244, ALG12, EHMT1,
CES3, FERMT2, IL16, CNOT6, CRB1, HNRNPA3P1, BLK, TOP2A, CHN2, ARAP2, GYS1, POP4, RBM48, POLD4, HHEX, GNG5, ZXDB, CHRNA4, STAT5B, FN1, ARHGEF17, H2BC8, ANK2, CRYZ, DEGS1,
CD81, CCDC15

Set: CPC015 A549 24H-trichostatin a-10.0
